# LJP008 MCF7 24H-mocetinostat-0.12

Organism: Homo sapiens
Source: Enrichr library LINCS L1000 Chem Pert
Set type: genes differentially expressed after treatment with a drug or compound
Resource: https://clue.io/

Up-regulated or higher (49):
- AKAP12 (A-kinase anchoring protein 12)
- ALDOC (aldolase, fructose-bisphosphate C)
- APOBEC3B (apolipoprotein B mRNA editing enzyme catalytic subunit 3B)
- APOBEC3G (apolipoprotein B mRNA editing enzyme catalytic subunit 3G)
- ASPN (asporin)
- ATF3 (activating transcription factor 3)
- CCL5 (C-C motif chemokine ligand 5)
- CDKN1A (cyclin dependent kinase inhibitor 1A)
- CGRRF1 (cell growth regulator with ring finger domain 1)
- CNIH1 (cornichon family member 1)
- CP (ceruloplasmin)
- CPB1 (carboxypeptidase B1)
- CYP2J2 (cytochrome P450 family 2 subfamily J member 2)
- DDIT4 (DNA damage inducible transcript 4)
- DHRS7 (dehydrogenase/reductase 7)
- DNAJC12 (DnaJ heat shock protein family (Hsp40) member C12)
- DUSP1 (dual specificity phosphatase 1)
- EPHA3 (EPH receptor A3)
- GDF15 (growth differentiation factor 15)
- GEM (GTP binding protein overexpressed in skeletal muscle)
- GGH (gamma-glutamyl hydrolase)
- GLRX (glutaredoxin)
- H2BC8 (H2B clustered histone 8)
- HMOX1 (heme oxygenase 1)
- HSPB8 (heat shock protein family B (small) member 8)
- IER3 (immediate early response 3)
- KIF5C (kinesin family member 5C)
- KLF10 (KLF transcription factor 10)
- KRT23 (keratin 23)
- LGALS3 (galectin 3)
- MAPK1IP1L (mitogen-activated protein kinase 1 interacting protein 1 like)
- MBTPS1 (membrane bound transcription factor peptidase, site 1)
- MLLT11 (MLLT11 transcription factor 7 cofactor)
- MX2 (MX dynamin like GTPase 2)
- MYH11 (myosin heavy chain 11)
- NR4A2 (nuclear receptor subfamily 4 group A member 2)
- PCP4 (Purkinje cell protein 4)
- RHOB (ras homolog family member B)
- RNF128 (ring finger protein 128)
- RPS21 (ribosomal protein S21)
- SCG5 (secretogranin V)
- SLC26A2 (solute carrier family 26 member 2)
- SLC2A3 (solute carrier family 2 member 3)
- TCN1 (transcobalamin 1)
- TMSB15A (thymosin beta 15A)
- UCHL1 (ubiquitin C-terminal hydrolase L1)
- VDAC1 (voltage dependent anion channel 1)
- WFDC1 (WAP four-disulfide core domain 1)
- ZMYM2 (zinc finger MYM-type containing 2)

Down-regulated or lower (29):
MMP7, NEK7, CCDC92, CTSZ, CEBPG, TBC1D4, CYP1B1, HMGCS1, LRIG1, TUBB2A, RGCC, STEAP1, ALDH1A2, PHKA1, CD99, ATAD2, CCDC86, CRIM1, ABLIM1, BCAT1, GJA1, HP, ADI1, ZIC1, CAP2,
IFRD2, NPDC1, CLGN, CA2
